Organism: Homo sapiens
Source: Enrichr library LINCS L1000 Chem Pert
Set type: genes differentially expressed after treatment with a drug or compound
Resource: https://clue.io/

Up-regulated or higher (120):
ABCA1, AGAP1, AGR2, AMIGO2, ANKRA2, ANKRD36B, BACE2, C2CD2L, CAMK2N1, CAMLG, CCNG2, CDH11, CEACAM5, CEACAM6, CEMIP, CHI3L1, CIRBP, CLEC11A, CPD, CRISP3, CST1, CTSL, CXCL3, DDB2, DEPP1,
DEPTOR, DOCK9, DUSP4, EIF3D, EIF4B, ELF3, ERBB3, EYA2, FKBP14, FOXO3, FOXO4, FXR1, GALNT7, GCC2, GDF15, GLRX, GM2A, GPR137B, GPR37, GRB7, GULP1, H2AC6, HBP1, HNMT, HNRNPA1,
IFITM1, IGBP1, IL1R1, IRS1, IRS2, KDM5A, KLHL24, LCN2, LEPROT, LOC100272216, LRP10, LXN, MAFF, MLPH, MVP, MYL6B, MYLIP, N4BP2L2, NCK2, NDRG1, NUPR1, PABPC4, PAPSS2, PCCA, PDCD6,
PDLIM5, PDZK1IP1, PIK3IP1, PLIN2, PNRC1, POLD4, POLR1D, RAB13, RAP1GAP, RESF1, RGS10, RPL36, RPS27L, S100A9, S100P, SAT1, SCGB2A1, SCNN1A, SERPINB1, SFRP4, SH3YL1, SLC2A10, SLC31A2, SMAD3, SNHG32,
SORL1, SPDEF, SQSTM1, STAR, STXBP2, SYF2, SYT17, TAF1D, TMC5, TMEM63A, TNFRSF10B, TNNT1, TRAF5, TSPAN5, TTC9, USP6NL, VEGFA, WIPI1, ZNF277, ZNF451

Down-regulated or lower (112):
SLC16A1, CYP4B1, BMP2, IFT57, TMEM97, ADH1B, DCXR, TPSB2, LMNB1, PEG10, GPI, NCAPG, ATP6V0E2, PCCB, FHL1, GAL, ACOT7, NPY1R, MYBL1, HSPA1A, FCER1A, FABP1, TUBG1, IGKV1-5, MYCBP,
EZH2, HSPH1, IL13RA2, AQP1, GPC3, TUBB4B, RANBP1, ICMT, PPIC, CCNA2, CKS1B, SORBS1, TMPO, CLIC4, LAPTM5, KRT5, SMC4, IGHD, ABCD3, PRPS1, PHGDH, POLR2E, PLAC8, MGP, POSTN,
POLR2I, PPP2R1B, HPRT1, ABAT, CDK1, KRT14, PNP, IGHM, LAGE3, PBK, SUV39H1, HACD3, BST2, UBE2S, MICAL2, TUBA4A, LSM4, ATP1B1, CD24, TYRP1, CORO1A, TPSAB1, IGL, CSE1L, CCND3,
BIRC5, PYCR1, IGKC, CTPS1, DHCR7, FABP4, SRM, UCHL1, DNAJA1, RRM2, ENO1, PARP2, MELK, CRYAB, MAOA, KPNA2, CHRDL1, SCD, SDF2L1, SFTPB, DTL, SPP1, DNM1L, CXCL13, PDXK,
JCHAIN, CDC25A, H4C3, FGG, CX3CR1, EBP, CD36, S100A2, MYBL2, RTN1, LTF, LMO4

Set: LJP005 SKBR3 24H-torin-2-0.12
